# Glucose Acetate Regulated Transcripts GSE57488 1

Organism: Homo sapiens
Source: Enrichr library RNAseq Automatic GEO Signatures Human
Set type: genes differentially expressed between conditions of a GEO RNA-seq study

Up-regulated or higher (250):
CDCA7L, ZNF529, NSUN5P1, DNAAF3, WDR17, MTA3, CCL2, ENPP4, GRB14, PLCB4, SLC44A2, SINHCAF, KCNJ3, PFKM, SCMH1, ABCA11P, NAP1L4P1, FABP6, OLFML2A, TMEM144, PER3, SLC4A10, SHFL, PIGF, RP11-15J10.8,
DPH6, OVCH2, ZNF853, SPEG, RAD52, S100A2, ENOSF1, ADAM11, TSPAN19, SEMA3C, TEX19, PRPF40B, AP3M2, DBNDD2, TBCEL, CIB2, ANO5, TTC14, POSTN, RNF182, PIK3CB, TTC5, RP11-12A20.6, L1CAM, COG2,
ICAM5, CX3CL1, HCFC1R1, ZNF620, SLITRK6, ZNF639, MATN3, PTGR1, SLC35D4, AC093838.4, PLCB2, MMS19, EEF1A2, ABLIM1, STX1B, SCPEP1, TYW5, PHKA1, COL8A2, NIBAN3, GABRG3, REEP2, RGL3, WNT10B, CNTNAP3,
PRTG, TRAF5, LINC02210, PGGHG, WDPCP, SCART1, CTD-2021K4.1, HMSD, LEPROTL1, SLC19A3, NIPSNAP3B, GTF2H3, CCDC106, FAM234B, NR2C1, PKD1L2, OGFRL1, ZNF815P, TMC6, TRDMT1, ZNF154, FAM182B, IL1B, AZGP1, ABRAXAS1,
GAREM2, KLHL17, PMEL, PROCR, SLC2A11, PCDHB6, GPD1L, ANKRD55, ESYT3, ZNF485, PSG4, SLC29A2, SAMD12, SCIMP, RUNX1T1, EDIL3, DCT, NIPSNAP1, HDIP1, TSPOAP1, DFFA, TTC13, NUDT17, C18orf32, RP11-12A20.7,
WRAP73, CALD1, MAG, TMPRSS5, ACP5, BRSK1, BIVM, VHL, CES3, ABHD1, CCDC88B, RP11-762H8.2, LIF, TRUB1, HLF, ANKRD20A3P, HPSE, GPM6B, HSF2, EFEMP2, PTPRF, ZNF774, EFEMP1, ARHGAP18, ZNF284,
ENO3, CSKMT, PRPF39, SPINT1, GFOD3P, FAM27B, CXCL1, MAPK12, THBS2, LYSMD1, ZNF879, ETFDH, TIMM8A, MCOLN3, SPIN3, FERMT1, ACKR4, MYRIP, ZNF783, FBXO44, MPP4, PLA2G6, NAPB, MOCOS, MANBA,
BIRC3, FAM161A, TMEM161B, HACE1, PHC1, PPP1R9A, THBS3, TRIM61, BCAS4, POLG2, ATF7IP2, COL16A1, TMEM182, RAB29, HMGA2, PRSS12, ZSCAN16, ZNF555, MSLN, NEK3, APOE, PTBP2, ADAM21, RP4-800G7.2, ADD3,
ENPP5, MXRA8, STAP2, DLG4, AHSA2P, FZD6, QPRT, NR4A2, NFASC, RP11-705C15.2, ZNF785, TLE6, PLD1, RFESD, PRXL2A, PICK1, C20orf96, ZNF232, CDK18, ITGB8, RALGPS2, THAP6, FAM114A2, OSBPL1A, EXOC6,
BTBD19, PLEKHB1, SCRN3, PATJ, SLC39A4, ACCS, MNS1, ZBTB2, SPTBN2, HOMER2, TRIM46, PRRT3, CACNB4, ACBD4, BEND3P1, ZNF25, ZBTB26, CCDC150, ZNF320, RP11-114F3.5, GS1-124K5.12, PMS1, TLCD4, PLPPR4, TMPRSS15

Down-regulated or lower (250):
KRT6B, RBM23, DNAJA1, COL24A1, CHPF, ZCCHC17, VDR, GLE1, TEX14, ABAT, ATP5MC1P4, INSM2, COL9A1, MAD1L1, SQLE, PLPP3, TMEM191A, RFLNB, AKR1C1, TMEM87B, BHLHE40, IP6K1, NQO1, PLEKHO2, SLC25A1P5,
LRIG1, RIPK1, PPP1R10, S100A10, MARCHF3, CCDC97, SCARF2, PKM, KRT14, SPINDOC, FAM222A, CDC25B, IRX5, RASSF7, GLTP, RBM42, IL17RA, UBE2O, BNIP3L, HECTD3, GFPT2, MXD4, LDLR, H2BC12, CAVIN1,
MFSD11, SEMA7A, TNFRSF1A, ULBP1, SNAI1, LRRC8A, BMP4, NANOS1, SCAF1, PRDX1, LIMD2, FAM53C, ING1, PTGES3, CHST1, TUBB2A, ZNF425, RPUSD1, HEY2, TMEM179, LDLRAD4, SERPINH1, TPBG, DEXI, IRX1,
CKS2, CCDC117, KHNYN, SAPCD2, DGKG, UNC119, PGBD5, HMGCS1, DLGAP4, IRX3, RP11-309L24.4, NTN1, IRGQ, DDAH2, GPC1, DPYSL4, ZC3H3, MGAT2, STK11IP, PPIF, ST6GAL1, DLX2, AATF, MMP14, FOXD1,
MEPCE, RASGEF1B, RAB4B, IFITM10, KLHL25, EPHB2, AKT1S1, FNBP1, INSIG1, SLC25A52, MAP3K3, SLC38A10, MAP2K3, HSPA8, RDH10, TMEM121B, EN2, SELPLG, PCYT2, IER5L, CTSO, ZCCHC2, ADI1, SMPD1, CASP3,
ZNF286A, ODF2, NRBP1, MUC5B, CFAP184, TAF7, GRB7, CSTF3, PSMD11, DPP3, ING2, PRKD2, RP11-500M8.7, MAPK8IP1, CCDC85C, CYP27B1, PANX2, RCBTB2, ARMC5, KLF13, MYLIP, IBA57, ST8SIA4, GATA2, KRCC1,
GBX2, IFFO2, SP2, TEKT4P2, ZNF385A, SPOCK2, SFMBT2, TMEM178B, ABHD3, NHERF1, PNMA1, SLC38A12, LMNA, ERCC5, FLRT2, ZNF703, CA5BP1, C1orf198, KCNRG, RP11-2C24.9, ADGRL3, ESAM, CAVIN3, TPRN, CLIP2,
RBM38, STK10, ANTXR2, CALB2, NTNG1, BCL2L11, DDR1, PFKFB3, CDC42EP2, SLIT2, RETREG2, NADSYN1, PKD1L1, KIF26B, SLC35E4, PHTF1, UBE2A, ACSS2, SPRING1, GTF3C6, SMTN, DCAF11, H4C8, NOVA1, CHSY3,
TEKT4, CHRNA10, GPATCH3, LIAT1, CDKN2D, BRMS1, TMEM87A, TST, SOCS3, TSPAN11, GBA1, FAXC, AFAP1L1, OSBP2, SLC43A2, ITGB7, PRAG1, LRCH4, DSEL, NBL1, LANCL2, ACOX3, HLA-DMB, NEO1, CFAP96,
RP11-305M3.2, DISP1, RAB11FIP3, UBL3, ELMO1, SOX9, GUSBP1, TXNDC15, XK, TYW3, GRIK1, PTBP1, SNAI2, TLE3, ID4, IRX2, GAPDHP32, NKX3-2, CHST2, MED29, FBXO33, ATF5, BMP1, H2BC5, BTG2

Study: GSE57488
